Organism: Homo sapiens
Source: Enrichr library LINCS L1000 Chem Pert
Set type: genes differentially expressed after treatment with a drug or compound
Resource: https://clue.io/

Up-regulated or higher (33):
ACTL7A, MYOZ1, NEU2, CPOX, ATXN3, EXT1, CA14, HOOK2, ARHGAP28, CLEC16A, ITCH, NCR1, ANKRA2, INTS9, ARHGEF18, PWP1, GDF3, PREPL, ADAR, LHX1, DDX42, TOX4, TNFRSF25, KCNJ1, LRRC41,
BBIP1, ITGB1BP1, CEP57, CCND1, INF2, ZNF821, POLR2I, CTAGE1

Down-regulated or lower (21):
DDX17, PRPF18, DAG1, CDC42, FHL2, AMZ2, NPR2, GNA11, SNTB2, ANXA2P2, ALPK3, ACTN4, AP3S2, APOE, HMBS, ATP2B3, BLK, AMT, GCAT, ATP6V0A1, PTPRK

Gene set: CPC011 VCAP 24H-BRD-A67552655-10.0
